Organism: Homo sapiens
Source: Enrichr library LINCS L1000 Chem Pert
Set type: genes differentially expressed after treatment with a drug or compound
Resource: https://clue.io/

Up-regulated or higher (7):
- CA12 (carbonic anhydrase 12)
- SNHG20 (small nucleolar RNA host gene 20)
- MTMR7 (myotubularin related protein 7)
- MYLK (myosin light chain kinase)
- ITIH3 (inter-alpha-trypsin inhibitor heavy chain 3)
- ART3 (ADP-ribosyltransferase 3 (inactive))
- PRR5 (proline rich 5)

Down-regulated or lower (12):
ADIPOR2, APBA1, AXIN1, C6orf62, CD3E, CDK16, CGA, DDX27, FFAR2, H2AC11, NALF2, PIN1

Gene set: CPC001 VCAP 6H-dibenzepine hydrochloride-10.0
